# AE-74-SQ33_0.1uM

Organism: Homo sapiens
Source: Harmonizome dataset NIBR DRUG-seq U2OS MoA Box Gene Expression Profiles
Set type: drug perturbation
Association: gene-drug perturbation associations by differential expression of gene following drug perturbation
Measurement: gene expression by RNA-seq

Dose=0.1uM, Pralnacasan, Caspase 1 (IL-1beta Converting Enzyme) Inhibitors targeting CASP1 (Novartis, 153270)

Increased expression (2):
- TMEM119 (transmembrane protein 119)
- MYH7 (myosin heavy chain 7)

Link: https://pubchem.ncbi.nlm.nih.gov/compound/153270
